Set: LJP007 HCC515 24H-AST1306-0.12
Species: Homo sapiens
Database: Enrichr library LINCS L1000 Chem Pert
Set type: genes differentially expressed after treatment with a drug or compound
Resource: https://clue.io/

Up-regulated or higher (47):
AKR1B1, FTH1, HLA-DMB, AKR1C3, TOX3, NUPR1, TNFSF10, RETREG1, CXADR, TPP1, MAN2A1, AKR1C1, CAPN1, CTSD, VAT1, HBB, PRSS23, SPINT1, SLPI, NEAT1, CD46, DUSP3, AKR1B10, MUC1, AKR1C2,
ENAH, CA12, ASS1, MARCHF6, TKT, SEL1L3, CPD, SLC1A1, JUP, LAMP2, NNMT, XBP1, CHST15, HMOX1, ABCG1, PDZK1IP1, UGDH, CST1, BHLHE41, DHCR24, EPHX1, MAPT

Down-regulated or lower (57):
- FOSL1 (FOS like 1, AP-1 transcription factor subunit)
- PMP22 (peripheral myelin protein 22)
- SPRY2 (sprouty RTK signaling antagonist 2)
- OSR2 (odd-skipped related transciption factor 2)
- PHLDA2 (pleckstrin homology like domain family A member 2)
- EFHD2 (EF-hand domain family member D2)
- ISG15 (ISG15 ubiquitin like modifier)
- LGALS1 (galectin 1)
- EXOSC4 (exosome component 4)
- IGF1 (insulin like growth factor 1)
- H2BC8 (H2B clustered histone 8)
- DKK1 (dickkopf Wnt signaling pathway inhibitor 1)
- SCRG1 (stimulator of chondrogenesis 1)
- KIF14 (kinesin family member 14)
- SYNM (synemin)
- LAMP5 (lysosome associated membrane protein 5)
- RBP1 (retinol binding protein 1)
- PRG2 (proteoglycan 2, pro eosinophil major basic protein)
- POLG2 (DNA polymerase gamma 2, accessory subunit)
- APOD (apolipoprotein D)
- NFIB (nuclear factor I B)
- PLAC8 (placenta associated 8)
- FABP7 (fatty acid binding protein 7)
- STX1A (syntaxin 1A)
- PROM1 (prominin 1)
- VCAN (versican)
- FXYD6 (FXYD domain containing ion transport regulator 6)
- GPM6B (glycoprotein M6B)
- F3 (coagulation factor III, tissue factor)
- LSM6 (LSM6 homolog, U6 small nuclear RNA and mRNA degradation associated)
- TMEM158 (transmembrane protein 158)
- PRSS2 (serine protease 2)
- EZH2 (enhancer of zeste 2 polycomb repressive complex 2 subunit)
- CDC42 (cell division cycle 42)
- DUSP6 (dual specificity phosphatase 6)
- ENC1 (ectodermal-neural cortex 1)
- SERPINB2 (serpin family B member 2)
- NT5E (5'-nucleotidase ecto)
- UGCG (UDP-glucose ceramide glucosyltransferase)
- HBEGF (heparin binding EGF like growth factor)
- G0S2 (G0/G1 switch 2)
- KLF4 (KLF transcription factor 4)
- CHIC2 (cysteine rich hydrophobic domain 2)
- PRSS3 (serine protease 3)
- HSPD1 (heat shock protein family D (Hsp60) member 1)
- SPATS2L (spermatogenesis associated serine rich 2 like)
- CXCL8 (C-X-C motif chemokine ligand 8)
- FST (follistatin)
- SOBP (sine oculis binding protein homolog)
- ALDH1A3 (aldehyde dehydrogenase 1 family member A3)
- MGLL (monoglyceride lipase)
- TWIST1 (twist family bHLH transcription factor 1)
- IER3 (immediate early response 3)
- SFRP1 (secreted frizzled related protein 1)
- TUBB6 (tubulin beta 6 class V)
- ARL4C (ARF like GTPase 4C)
- PHLDA1 (pleckstrin homology like domain family A member 1)
